Organism: Homo sapiens
Source: Harmonizome dataset LINCS L1000 CMAP Signatures of Differentially Expressed Genes for Small Molecules
Set type: small molecule perturbation
Association: gene-small molecule associations by differential expression of gene following small molecule perturbation
Measurement: gene expression by L1000 assay

Increased expression (114):
KLF6, TIPARP, MT1E, EGR1, BHLHE40, LEPROT, SERPING1, SPEN, AREG, MT1HL1, RBP1, LAMC1, MAFF, SERPINB2, PLOD2, INSIG1, ATF3, IER3, GSTM3, TXNL4B, IGFBP4, KCNJ15, MT1H, H2BC5, MT1X,
SPP1, FHL1, CTSB, MT1G, NUP58, SOX4, FOXO1, PKN2, CTSC, FOSB, ANXA3, IGF2BP3, BRD4, SAT1, RBMS1, NR4A1, PTPRO, PPP1R15A, RHOB, FN1, STOM, TPM4, TXNIP, NPC1, CXCL8,
CCL20, IL6ST, KDM3A, 1060P11.3, ATP1B1, ADAMTS1, RBP4, TCF7L2, FOS, H2BC8, CDCA4, JUN, NR2F2, TFPI, CYBRD1, ADM, TGFBR3, ID4, RBM15, HEBP1, NEDD4L, SIK3, IER2, EFEMP1, TNFAIP3,
NET1, H1-2, WEE1, KDM6B, FNDC3B, SC5D, THBS1, SFRP1, MFAP5, DUSP4, CPM, ZFP36L1, SCGB1A1, AKAP8L, TENT5A, H1-0, GADD45B, LDLR, RNASE1, SRC, H2BC4, NFKBIA, KLK11, CYBA, SERPINA3,
AKR1C3, H1-10, ZFP36, ELF1, SDC2, CCN1, CAPZB, HES1, ZFP36L2, JUND, NXN, SINHCAF, POLR1D, UBR4

Decreased expression (91):
CPE, IGLL3P, IGL, PRKACB, IGLV3-19, SLC37A4, CEP15, ZC3H14, EIF5A, GUSBP11, CX3CR1, S100A7, ASNS, PRKCA, CRYBG1, PNN, LDAH, DKK3, CBR3, JCHAIN, SERPINA1, DNAJB2, TBC1D31, SEPTIN9, RNASE6,
POLG2, ATP1A2, HMGCS2, CALM1, CCND2, LRRC8D, CBR4, NREP, TMEM176A, CDK4, IGKV1-5, TSPAN8, MAT2A, IGLV1-40, RRS1, NOL3, DNAJA1, TMEM176B, FRZB, PAFAH1B1, APPBP2, IGKC, RAP2A, PDGFA, PLK2,
CSK, HSPA6, ELP1, ALAS1, PIP, XPOT, DNAJB1, CDKN2C, ADA2, SPARC, USP34, IGHM, IGLJ3, IGKV4-1, UTP14A, NMRK1, GJA1, TPBG, FGL2, CEACAM5, PRUNE2, ZNF302, EIF5, ZNF185, ADCY1,
C6orf62, STEAP3, HSPA1A, SRSF6, XBP1, INTS3, TRIP6, ATMIN, FANCF, GALNT12, IGLV2-23, RARRES2, DNAJB6, TRIM14, HSPA8, PROM1

Gene list: BRD-K63606607_-666_MCF7_6.0_h_10.0_um
